Organism: Homo sapiens
Source: Harmonizome dataset LINCS L1000 CMAP Chemical Perturbation Consensus Signatures
Set type: small molecule perturbation
Association: gene-small molecule associations by differential expression of gene following small molecule perturbation
Measurement: gene expression by L1000 assay

Increased expression (245):
HAUS5, SIRT6, ITM2C, NECAP2, LYST, ZNF280A, SERPINB2, TRAPPC6A, SPINT2, NALF2, LZTFL1, SECTM1, FRK, ZNF767P, OTUB1, LARP4B, ENTREP3, ZNF507, DGKG, LGR5, ARNT2, PSMD1, TESMIN, TNPO3, AGTR2,
SLC20A2, FMO5, SLC6A16, PIM2, DSP, CPM, DPP6, HIF3A, CD1A, PCDHGB6, WHR1, FIG4, ARHGEF2, CREB3L2, PMM1, RAB25, RFX3, ZNF783, CDK11A, TYR, FAM114A1, GIGYF2, UBE2V1, DLX2, TUBB1,
FMO4, INPP5A, CCR2, SORBS2, ARL2, GAS6, CYLC1, GPRIN2, GNB5, IQCB1, DCT, KPNA6, TBXT, PLAUR, USP47, LRRFIP1, TAS2R14, ODAD2, IFT27, LLGL2, CLDN7, PPP1R10, HLA-DQA1, WBP1L, DIDO1,
QSOX1, ACO1, ASPH, PBX1, H1-10, PTPRM, DHTKD1, FIRRM, NLRP2, CLXN, SLC8A2, GRIA2, GSAP, DNAI4, PBXIP1, C2CD3, EAF2, TRANK1, HSPB1, TUBGCP2, PSAP, PROM1, DHX35, CR1, A2M,
MAGED1, SCAMP5, MLXIP, CSF2RB, CFAP298, NDUFS3, SOSTDC1, GGA1, TMEM134, ALOX5, CD1E, ZNF394, ZER1, ATP6V0E2, REPIN1, TNC, CRELD1, TXNRD3, CETN2, H2BC3, AJAP1, AMPD2, GHRH, MYO1C, PFKFB2,
LRRC23, KCNA4, ZSWIM8, IFNA17, GALT, HGSNAT, SELP, RAPSN, TAAR2, VWA5A, RIPK4, MSRB2, ORAI3, MANBA, TTLL4, AOC2, KRT34, ALX1, THOC2, PEX11A, MTMR14, IKBKB, MFSD12, RNF114, P2RY14,
CPA3, GABRB1, FARP1, RPS20, FUT2, FASTK, FAT1, ATP2B4, ICMT, MACROH2A1, RAMP1, EYA3, ACTR3B, KCNG1, RGS9, ANKRD55, GNAZ, ZNF154, DDOST, B2M, LYZ, SNX13, NUMA1, CLDN4, ADTRP,
CLCA4, MITF, RBMS1, RBM5, DNM3, ARHGAP25, IL6R, SELENOW, GPR6, SLC9A5, STX3, NUCB2, ATAD2B, PPP6R3, TSPOAP1, CBY1, SRP14, TCL6, CYLD, SLC1A1, NUPR1, ZNF281, POU2AF1, HINFP, CHMP2A,
MXD1, SUGP1, CD180, PACRG, IL11, DDX27, CBLN1, TREML2, DNAL4, STX4, MS4A3, DRD5, CRAT, PKD1, ZFP36L2, CFAP44, TCEA2, TPD52L1, ELL, RASA4, MAST2, CNR2, SLC35A2, TTC21B, EDRF1,
GPR18, IL12RB2, BTRC, TNFSF13, SEL1L3, ARHGAP44, DDX24, PLA2G7, PLEKHA1, APLP1, IKBKE, GAL, LRRN2, SLC12A3, ATP1B1, NXF2, DYNLRB1, CPEB1, NFX1, PHYHIP

Decreased expression (248):
AGL, G3BP1, ZNF395, PIN1P1, PIWIL2, TANC2, SLC25A32, DCAF4, ELOC, PDCD2, RGS17, TMX1, MED4, FNDC8, TIMM9, VPS13B, FKTN, TERF1, PDCL, EPB41L2, XPO1, DENR, PSMD5, CKAP2, RDH14,
GOLPH3, HSDL2, BCAT1, UFM1, SEH1L, TMEM50A, KLK14, GALNT6, MATN3, TAF2, PITPNB, BICD1, RAB40AL, PBRM1, EGR1, RMDN1, ALDH7A1, TRAPPC8, SUCLA2, MAP4K5, FAF2, SORL1, ZNF443, SLC25A46, FLRT2,
PKIA, LSP1, SC5D, SRPX2, CEP295, UNC45A, MOCS1, FBXW2, KLK11, ZNF706, FZD3, TARS1, NUDT15, HPRT1, CCN5, NTAQ1, MYCN, CD70, RTRAF, SMC1A, REEP5, NCALD, PCNA, SAP30L-AS1, CALCR,
SGPL1, AGPAT5, FMNL1, PRPF40A, LYPLA1, ASCC3, KRAS, DPYSL3, CHD1, WDR43, CDH18, SPAST, S1PR1, DMXL1, NHLH2, DDX11, MYL12B, FASTKD3, CAMLG, PAEP, RB1, CUX2, SNRNP27, GRP, RABGAP1,
CPNE3, ASTN2, CTTN, INSL3, SNRPG, USP22, CARD14, NR6A1, KLHDC8A, EBNA1BP2, ZFAND1, ALG5, PREX2, PBK, C1orf56, CHD9, FZD1, CACNG4, FOXN3, SMS, NLGN3, MTDH, KPNA2, ASPA, UCHL3,
ZBTB32, PRR4, SAR1B, KPNA3, LIMD2, PSMG2, DDX18, CAV2, DSE, TIGAR, PCDHGA1, PANK3, CCDC70, ARF4, NPFFR1, AP5M1, EBF2, PLAAT3, MEX3C, MAPK1IP1L, BCAS3, SNX7, CLEC2D, SGCE, RAP1A,
EFR3A, DBF4B, MICU2, PTPN11, PADI3, INHBB, RDH11, BID, HS3ST3A1, IL13RA2, AP3S1, TGM1, GAS2, ZNF410, CATSPERG, DMAC2L, TUBB6, C1D, KCTD3, FGFBP1, RC3H2, NUP54, OPRPN, TMX4, MCC,
SLC35F2, EGR2, THBS1, TAB2, NDUFA5, FABP4, DHRS7, DOCK4, OTUD4, TNFRSF10B, TSPAN12, TACO1, ROBO4, PROSER1, SUPT3H, ERH, HTRA1, YIPF4, STAT1, GALNT10, ZMYM2, UBXN2B, SOX21, STK3, GOLT1B,
EPYC, EBI3, ACAT2, TNFRSF8, CALHM2, TRIAP1, EIF4E, RAB14, AFDN-DT, HAPLN2, SH3PXD2A, SFPQ, CBFB, RBMS3, CCDC102B, ZNF623, PDGFA, SLC20A1, POLR2K, VBP1, TBKBP1, COL10A1, TMEM74B, WWP1, ABCA6,
ETNK2, TSLIG2, IL20RA, UBA2, UBR5, DEK, YARS2, VPS72, RHOBTB3, NDUFS6, PTGER2, CHST7, ENTPD6, IRS1, CAPZA1, SIX1, CASP6, ANGEL2, NAB1, YWHAZ, LGALS3, CLDN11, PPIP5K2

Gene set: BRD-K07836769
